# CPC006 VCAP 24H-flutamide-28.96

Organism: Homo sapiens
Source: Enrichr library LINCS L1000 Chem Pert
Set type: genes differentially expressed after treatment with a drug or compound
Resource: https://clue.io/

Up-regulated or higher (18):
ABI2, ADRA1A, AKT1, BET1, CDKN2D, COLGALT2, DDB2, FERMT2, HTR3A, IL16, ITCH, PRAMEF11, TALDO1, TANC2, TMEM97, ZNF783, ZNHIT2, ZWINT

Down-regulated or lower (17):
ATP2C1, STXBP1, ARL4A, ME2, CD84, BATF, ANG, NOTCH1, AGK, RNH1, CACYBP, LINC01565, ELAVL2, HLA-DMA, ACSBG1, DSG2, ANXA11
